Gene list: LJP005 MCF10A 3H-BYL719-10
Species: Homo sapiens
Database: Enrichr library LINCS L1000 Chem Pert
Set type: genes differentially expressed after treatment with a drug or compound
Resource: https://clue.io/

Up-regulated or higher (58):
ADGRG2, ADH1B, AKAP13, ANK3, ARID4B, AUTS2, BCL6, CCDC92, CCNG2, CDKN1B, CES1, CFD, CLEC2B, CRYBG1, CXCL13, CYP4B1, DEPP1, DST, EXPH5, FABP4, GLUL, GPX3, GSN, HBP1, HOPX,
HOXA5, HOXC6, ID2, IGHM, LPL, MGP, NFIL3, NR3C1, PHACTR2, PLS3, PNRC1, PPL, PTK2, RAB2A, RTN1, SASH1, SEMA3C, SLC38A2, SNAP25, SOX4, SPARCL1, SYNE2, TCF4, TFPI, TGFBR2,
TMEM100, TMT1A, TNFSF10, TSC22D3, TSPAN13, TUBA1A, TXNIP, VAV3

Down-regulated or lower (29):
- RRS1 (regulator of ribosome synthesis 1)
- HMGCS1 (3-hydroxy-3-methylglutaryl-CoA synthase 1)
- UGT2B28 (UDP glucuronosyltransferase family 2 member B28)
- CDC25A (cell division cycle 25A)
- RPIA (ribose 5-phosphate isomerase A)
- HSPA2 (heat shock protein family A (Hsp70) member 2)
- CCND1 (cyclin D1)
- TRAPPC3 (trafficking protein particle complex subunit 3)
- SPDEF (SAM pointed domain containing ETS transcription factor)
- EXOSC4 (exosome component 4)
- SPP1 (secreted phosphoprotein 1)
- ALDH1A2 (aldehyde dehydrogenase 1 family member A2)
- TIMP1 (TIMP metallopeptidase inhibitor 1)
- POPDC3 (popeye domain cAMP effector 3)
- CDH2 (cadherin 2)
- FOSL1 (FOS like 1, AP-1 transcription factor subunit)
- TNC (tenascin C)
- ODC1 (ornithine decarboxylase 1)
- SLC1A4 (solute carrier family 1 member 4)
- KYNU (kynureninase)
- MAT2A (methionine adenosyltransferase 2A)
- DUSP4 (dual specificity phosphatase 4)
- WFDC2 (WAP four-disulfide core domain 2)
- PPIF (peptidylprolyl isomerase F)
- SLC25A13 (solute carrier family 25 member 13)
- IER3 (immediate early response 3)
- CHERP (calcium homeostasis endoplasmic reticulum protein)
- POLR1G (RNA polymerase I subunit G)
- SERPINE1 (serpin family E member 1)
